Organism: Homo sapiens
Source: Enrichr library LINCS L1000 Chem Pert
Set type: genes differentially expressed after treatment with a drug or compound
Resource: https://clue.io/

Up-regulated or higher (99):
ADH1B, AOX1, APBB2, ASRGL1, ASS1, ATF3, BCL11A, BLNK, BTG2, C3, C7, CCL19, CCN1, CES1, CFD, CHAC1, CHI3L1, CILP, CLEC7A, CLGN, CLU, CXCL9, CXCR4, CYLD, DHRS2,
EDN1, EGR1, EIF5A, EPHX1, FHL1, FMO1, FMO2, G0S2, GAL, GATAD1, GPNMB, GPRASP1, GPX3, GULP1, GUSBP3, HDAC9, HLA-DQA1, HOMER2, IDO1, IL7R, JAM2, LAMP3, LAMP5, LDB2, LYN,
MFAP5, MMP9, NIBAN1, NR4A1, NRCAM, NUPR1, OPHN1, OVGP1, P4HTM, PDE2A, PECAM1, PEG3, PLAGL1, PLPPR4, PLVAP, PRKAR2B, PTGS1, PTPRC, RAP1GAP, RBP1, RBP4, RGS1, RGS5, RPL37A, RTN1,
SCGB2A1, SEPTIN6, SERPINA1, SERPINF1, SFRP4, SIDT1, SLC1A3, SLC35A3, SLCO3A1, SLIT2, SLPI, SOD2, STAP2, STAR, STC1, TEK, TERT, TFPI2, TNFAIP3, TRA2A, TSPAN7, VAV3, XIST, ZNF264

Down-regulated or lower (44):
ACBD3 ATP1B1 AURKA CCNA2 CD59 CDK1 CEACAM5 CEACAM6 CEMIP2 CLCN3 CLTC DAG1 DDIT4 DDX3Y DNAJA1 DNAJB1 DUSP6 ERBB3 HES1 HPGD HSPA1A HSPA8 IDI1 ITGA6 KLHL9
LDLR MRFAP1L1 MRPS30 PCNA PLAT POLE2 PPP3CA PRSS23 PSMD10 RAPGEF2 RGS2 S100P SMAD3 SMPDL3A TCN1 TIPARP TM4SF1 TUBB3 TUBB4B

Set: LJP006 A375 24H-A443654-10
